Organism: Homo sapiens
Source: Harmonizome dataset LINCS L1000 CMAP Signatures of Differentially Expressed Genes for Small Molecules
Set type: small molecule perturbation
Association: gene-small molecule associations by differential expression of gene following small molecule perturbation
Measurement: gene expression by L1000 assay

Increased expression (45):
- MXRA7 (matrix remodeling associated 7)
- ADH1B (alcohol dehydrogenase 1B (class I), beta polypeptide)
- BAG2 (BAG cochaperone 2)
- BPHL (biphenyl hydrolase like)
- CHRDL1 (chordin like 1)
- FABP1 (fatty acid binding protein 1)
- CYCS (cytochrome c, somatic)
- CRY1 (cryptochrome circadian regulator 1)
- ASS1 (argininosuccinate synthase 1)
- FBLN5 (fibulin 5)
- PRAME (PRAME nuclear receptor transcriptional regulator)
- MMP11 (matrix metallopeptidase 11)
- RNF144A (ring finger protein 144A)
- PROM1 (prominin 1)
- VDAC1 (voltage dependent anion channel 1)
- IGHM (immunoglobulin heavy constant mu)
- LRRC8D (leucine rich repeat containing 8 VRAC subunit D)
- TBC1D9B (TBC1 domain family member 9B)
- AGL (amylo-alpha-1,6-glucosidase and 4-alpha-glucanotransferase)
- COCH (cochlin)
- CXCL13 (C-X-C motif chemokine ligand 13)
- NIBAN1 (niban apoptosis regulator 1)
- GPM6B (glycoprotein M6B)
- ASAP2 (ArfGAP with SH3 domain, ankyrin repeat and PH domain 2)
- MMD (monocyte to macrophage differentiation associated)
- NID2 (nidogen 2)
- COBL (cordon-bleu WH2 repeat protein)
- CCL8 (C-C motif chemokine ligand 8)
- MT1F (metallothionein 1F)
- ADD3 (adducin 3)
- TMEM158 (transmembrane protein 158)
- ZBTB35 (zinc finger and BTB domain containing 35)
- NETO2 (neuropilin and tolloid like 2)
- 1060P11.3
- MT1X (metallothionein 1X)
- MEIS1 (Meis homeobox 1)
- PLAT (plasminogen activator, tissue type)
- GREM1 (gremlin 1, DAN family BMP antagonist)
- ITM2A (integral membrane protein 2A)
- SFRP1 (secreted frizzled related protein 1)
- KLRB1 (killer cell lectin like receptor B1)
- MT1M (metallothionein 1M)
- SLC26A2 (solute carrier family 26 member 2)
- ATP1A2 (ATPase Na+/K+ transporting subunit alpha 2)
- PHLDA1 (pleckstrin homology like domain family A member 1)

Decreased expression (37):
- ABI1 (abl interactor 1)
- SFTPA2 (surfactant protein A2)
- TPM4 (tropomyosin 4)
- HOPX (HOP homeobox)
- PMM2 (phosphomannomutase 2)
- BSG (basigin (Ok blood group))
- TM9SF3 (transmembrane 9 superfamily member 3)
- CALM3 (calmodulin 3)
- WAC (WW domain containing adaptor with coiled-coil)
- PDGFD (platelet derived growth factor D)
- ADIRF (adipogenesis regulatory factor)
- YME1L1 (YME1 like 1 ATPase)
- CCND1 (cyclin D1)
- LRPAP1 (LDL receptor related protein associated protein 1)
- SFTPB (surfactant protein B)
- ENO1 (enolase 1)
- TCIRG1 (T cell immune regulator 1, ATPase H+ transporting V0 subunit a3)
- ARMCX2 (armadillo repeat containing X-linked 2)
- SLC7A11 (solute carrier family 7 member 11)
- ZNF395 (zinc finger protein 395)
- BST2 (bone marrow stromal cell antigen 2)
- TBC1D9 (TBC1 domain family member 9)
- GSTT1 (glutathione S-transferase theta 1)
- SELENOP (selenoprotein P)
- CNTNAP2 (contactin associated protein 2)
- DHRS2 (dehydrogenase/reductase 2)
- ALDH3A2 (aldehyde dehydrogenase 3 family member A2)
- CHST15 (carbohydrate sulfotransferase 15)
- TKT (transketolase)
- EMX2 (empty spiracles homeobox 2)
- SMCO4 (single-pass membrane protein with coiled-coil domains 4)
- MARCKS (myristoylated alanine rich protein kinase C substrate)
- PARD3 (par-3 family cell polarity regulator)
- WSB1 (WD repeat and SOCS box containing 1)
- ZNF589 (zinc finger protein 589)
- CDC42 (cell division cycle 42)
- ARHGAP12 (Rho GTPase activating protein 12)

Set: BRD-A10523515_GSK-429286A_PC3_24_h_1.11_um
